Gene list: CPC004 HCC515 24H-dihydrosamidin-10.0
Species: Homo sapiens
Database: Enrichr library LINCS L1000 Chem Pert
Set type: genes differentially expressed after treatment with a drug or compound
Resource: https://clue.io/

Up-regulated or higher (90):
- AAGAB (alpha and gamma adaptin binding protein)
- AAK1 (AP2 associated kinase 1)
- ABHD6 (abhydrolase domain containing 6, acylglycerol lipase)
- ABI2 (abl interactor 2)
- ACTL7A (actin like 7A)
- AFF1 (ALF transcription elongation factor 1)
- ARG1 (arginase 1)
- ASS1 (argininosuccinate synthase 1)
- C2CD5 (C2 calcium dependent domain containing 5)
- CAPN10 (calpain 10)
- CCKAR (cholecystokinin A receptor)
- CCND2 (cyclin D2)
- CEP76 (centrosomal protein 76)
- COX7C (cytochrome c oxidase subunit 7C)
- CPSF4 (cleavage and polyadenylation specific factor 4)
- CRBN (cereblon)
- CRTAP (cartilage associated protein)
- CXCR5 (C-X-C motif chemokine receptor 5)
- DAPK1 (death associated protein kinase 1)
- DECR2 (2,4-dienoyl-CoA reductase 2)
- DTL (denticleless E3 ubiquitin protein ligase adapter)
- DYRK4 (dual specificity tyrosine phosphorylation regulated kinase 4)
- DYSF (dysferlin)
- EI24 (EI24 autophagy associated transmembrane protein)
- EPS8 (EGFR pathway substrate 8, signaling adaptor)
- FERMT2 (FERM domain containing kindlin 2)
- GGCX (gamma-glutamyl carboxylase)
- GNAI1 (G protein subunit alpha i1)
- H2BC4 (H2B clustered histone 4)
- HACL2 (2-hydroxyacyl-CoA lyase 2)
- HAUS5 (HAUS augmin like complex subunit 5)
- HMGA2 (high mobility group AT-hook 2)
- HTR5A (5-hydroxytryptamine receptor 5A)
- HYAL4 (hyaluronidase 4)
- IKZF1 (IKAROS family zinc finger 1)
- INTS9 (integrator complex subunit 9)
- ITGA4 (integrin subunit alpha 4)
- ITGA8 (integrin subunit alpha 8)
- ITGB1BP1 (integrin subunit beta 1 binding protein 1)
- ITPKC (inositol-trisphosphate 3-kinase C)
- JPT2 (Jupiter microtubule associated homolog 2)
- KDM3A (lysine demethylase 3A)
- KIF22 (kinesin family member 22)
- KLHL9 (kelch like family member 9)
- LOC100508797
- MAPK1IP1L (mitogen-activated protein kinase 1 interacting protein 1 like)
- MBNL1 (muscleblind like splicing regulator 1)
- MSX1 (msh homeobox 1)
- MYCBP2 (MYC binding protein 2)
- NABP1 (nucleic acid binding protein 1)
- NCR1 (natural cytotoxicity triggering receptor 1)
- NMI (N-myc and STAT interactor)
- NPAS2 (neuronal PAS domain protein 2)
- NPBWR2 (neuropeptides B and W receptor 2)
- NQO2 (N-ribosyldihydronicotinamide:quinone dehydrogenase 2)
- NRP2 (neuropilin 2)
- OGFRL1 (opioid growth factor receptor like 1)
- PCBD1 (pterin-4 alpha-carbinolamine dehydratase 1)
- PCLAF (PCNA clamp associated factor)
- PGAM1 (phosphoglycerate mutase 1)
- PIN1P1 (peptidylprolyl cis/trans isomerase, NIMA-interacting 1 pseudogene 1)
- PITX3 (paired like homeodomain 3)
- PMP22 (peripheral myelin protein 22)
- PNP (purine nucleoside phosphorylase)
- POLR2I (RNA polymerase II subunit I)
- PRKG1 (protein kinase cGMP-dependent 1)
- PRNP (prion protein (Kanno blood group))
- PRPF18 (pre-mRNA processing factor 18)
- PRR14 (proline rich 14)
- PSG3 (pregnancy specific beta-1-glycoprotein 3)
- PSORS1C2 (psoriasis susceptibility 1 candidate 2)
- RB1 (RB transcriptional corepressor 1)
- RBPMS (RNA binding protein, mRNA processing factor)
- RPS16 (ribosomal protein S16)
- SEC63 (SEC63 protein translocation regulator)
- SMC4 (structural maintenance of chromosomes 4)
- STUM (stum, mechanosensory transduction mediator homolog)
- SYT11 (synaptotagmin 11)
- TBC1D1 (TBC1 domain family member 1)
- TCP10L3 (t-complex 10 like 3 (pseudogene))
- TCTN1 (tectonic family member 1)
- TGFB3 (transforming growth factor beta 3)
- TMEM132A (transmembrane protein 132A)
- TRAM2 (translocation associated membrane protein 2)
- TXNRD1 (thioredoxin reductase 1)
- VPS26C (VPS26 endosomal protein sorting factor C)
- YME1L1 (YME1 like 1 ATPase)
- ZSWIM1 (zinc finger SWIM-type containing 1)
- ZWILCH (zwilch kinetochore protein)
- ZWINT (ZW10 interacting kinetochore protein)

Down-regulated or lower (37):
ADAMTS12 ADH7 AKTIP AP3S2 APOC4 ARF6 ARFRP1 ARHGAP33 ARHGAP35 ASGR2 ATP2B1 BABAM2 BID BMP15 BRAP CAPRIN2 CBLB CEP164 CRB1 CREBBP DHRS2 DKK3 DPT DPYD GATA3
GYG2 HBB HHEX HPCAL4 NFX1 POU5F1P4 PPP1R17 PSMA7 PUM2 SCARB1 SOX11 ZNF862
